F-Actin Dynamics Organ Maintenance GSE116993 1
Mus musculus, Enrichr library RNAseq Automatic GEO Signatures Mouse

Study: GSE116993
Set type: genes differentially expressed between conditions of a GEO RNA-seq study

Up-regulated or higher (250):
2200002D01Rik Abhd4 Acot9 Actg1 Adamts2 Adamts1 Aebp2 Aen Ajuba Akr1b1 Ano10 Anxa2 Anxa5 App Arhgap22 Arhgap25 Arhgap44 Arhgdia Arhgef2 Arhgef5 Arhgef7 Arl8a Arpc1b BC029722 Bcl2
Bgn Bicc1 Btc Btg2 C1qtnf6 Capg Capns1 Cast Cbr3 Ccdc120 Ccn1 Cd151 Cd300lb Cd63 Cd9 Cd93 Cdc42ep1 Cdc42se1 Cdkn1a Cenpt Cfap44 Chmp4c Ckb Clic1 Clu
Col12a1 Col16a1 Col1a2 Col4a1 Col4a2 Col5a2 Coro1c Cotl1 Csn3 Csnk1e Cstb Cxadr Cygb Cystm1 Dab2ip Ddr1 Dkk3 Dmpk Dusp10 Dusp16 Dusp8 Ehd4 Eid1 Eif6 Elovl7
Emilin1 Enc1 Endod1 Entpd2 Epb41l1 Ets2 Exoc4 F11r F2rl1 Fads3 Fbn1 Fchsd1 Fjx1 Fkbp10 Flna Fndc10 Fyb2 Galns Galnt10 Gars1 Gipc2 Gm11843 Gnai2 Golm1 Gpx2
Gpx3 Gss Gsta1 Gsta5 Gstm2 Gstm3 H2-Q1 H2-T11-ps Haus8 Hbegf Homer3 Ier5 Ifi27l2b Ifngr1 Inpp5j Itm2c Itpripl2 Jun Jund Kifc3 Klf6 Krt18 Krt8 Lacc1 Large1
Lgals1 Lmna Loxl2 Lum Ly6d Lysmd2 Meltf Mfap2 Mfge8 Mmp24 Mob3a Msr1 Mtmr11 Mvb12b Mvp Myadm Myh10 Myh14 Myh9 Myl12a Myl12b Myo15b Myo7b Myo9b Nagk
Nfe2l2 Nid1 Nol3 Nrg1 Nudt18 Olfml3 Osbpl3 Pdgfa Pea15a Pgd Ggt1 Phlda3 Pitpnm1 Pkm Pak1 Plaur Plekhh1 Plet1 Plk2 Plpp2 Plvap Ppfia4 Ppl Prrg4 Prune1
Psmd8 Ptgr1 Ptpn21 Pygb Rab11fip5 Rasl10b Reep4 Rhbdf1 Rhbdf2 Rhob Rps6kl1 Rragd Rras Rtn4r S100a11 Samd4 Scamp5 Serpinb6a Serpinb6b Spp1 Sh3pxd2b Shc2 Shroom3 Slc13a3 Slc24a3
Slc25a24 Slc25a4 Slc6a8 Slc7a8 Smox Smpd3 Sparc Sparcl1 Spats2l Spink1 Sptan1 Sptlc2 Srgap2 Srxn1 Sting1 Syt12 Tagln2 Tax1bp3 Tekt5 Tes Tgfb2 Tgfbi Tgm2 Tinag Tm4sf4
Tmem43 Tmprss2 Tnfaip1 Tnfrsf12a Tnip1 Tpd52 Tpm1 Treh Trem2 Trip6 Tspan17 Tuft1 Uap1l1 Ugdh Usp43 Vat1 Vcl Vill Wdr1 Wfdc3 Wnt7a Ypel4 Ywhah Zc2hc1a Zmat3

Down-regulated or lower (250):
Hacl1, Nadk2, Plg, Pim3, Lin7a, Oaf, Akr1c14, Abcc6, Tzmp1, Tst, Bdh2, Ebp, Mtarc1, Cyp2c37, Cyp2d40, Cyp1a2, Cyp4v3, Ugt2b1, Nit2, Oat, Mgam, Acox1, Slc10a1, Cyp2d34, Itih1,
Sult1b1, Serpina1d, Tgds, Mmd2, Prlr, Ndrg2, Sdc2, Ghr, AI182371, Slco1b2, Hectd2, Gamt, Slc38a2, Ces1d, Slc60a2a, Saa4, Fabp1, Akr1c6, Sult2a8, Bco2, Fbp1, Ces1c, Sdr42e1, F7, Msrb1,
Cyp2d10, Phyh, Paics, Adtrp, Gm7652, Pon1, Acsm1, Cdadc1, Dpys, Mims2, Ces3a, Inmt, Ido2, Qdpr, Hmgcs2, Slc6a12, Cmah, Yod1, Acadvl, Dpyd, Serpina1b, Ceacam1, Serpina1a, Il1rap, Slc31a1,
Cyp2c29, Cyp2f2, Rgn, Slc25a51, Slc22a30, Abca8a, BC024139, Hibadh, Lgr4, Vwa8, Pah, Otc, Tlcd2, Ugt3a1, Tprkb, Lipc, Ndufaf6, Apoa2, Aqp9, Ugt2a3, Hopx, Ttr, Hbs1l, Slc3a1, Cyp2r1,
Ces1e, Shmt1, Chpt1, Slc26a1, Hgd, Tm7sf2, Slc22a1, Entpd8, Acy3, Slc23a1, Mttp, Pygl, Mup10, Abhd18, Serpina1c, Cables2, Proz, Gabbr2, Gm8893, Slc27a2, F10, Abhd14b, Lifr, Rcl1, Nxpe2,
Acsl1, Serpina6, Acaa2, Cfhr1, Ca1, Itih4, Cfhr2, Phaf1, Dhrs4, Dio1, Mpst, Mup16, Crp, Slc27a5, Pcca, Cyp4f14, Aldh5a1, Aldh9a1, Mtfp1, Nat8f2, Mup3, Retsat, Ca5a, Slc46a1, Grk1,
BC089597, Notum, L2hgdh, Alb, Cyp2c68, Casd1, B3galt1, Haao, Enpep, Iigp1c, Aldh8a1, Ces3b, Apon, Pipox, Lrit2, Agt, Ugt3a2, Aspg, Epb41l4b, Cyp2d41-ps, Pecr, Kcnn2, Cd1d1, Prodh2, Klkb1,
Acadsb, Vegfa, Erg28, Cyp2c69, F11, Marchf6, Cyp2j5, Cyp3a25, Adh7, Errfi1, Cyp2c50, Cyp2c54, mt-Nd3, Hsd11b1, Prr16, Uox, Lrit1, Ank, Cat, Bphl, Mccc2, Nat8f1, Aspdh, Slc17a2, Gcdh,
Bbox1, Camk1d, Ugt1a5, Igfals, Mlxipl, Albfm1, Abcd3, Scnn1a, Slc25a23, Dhrs7l, Agmat, Cyp8b1, Afm, C8g, Cyp2c40, Hpd, Aadac, Agxt, Gcat, Nectin3, Paox, Deptor, Pm20d1, Sntg2, Acat1,
Cyp27a1, Hsd3b2, Il15ra, Gls2, Chic1, Ugt1a1, Mtss1, Rdh7, Ces1f, F9, Rfx4, Slc29a1, Slc25a45, Tmem183a, Mthfd1, Maob, Ppp2r5a, Bag4, Fuom, Fn3k, Pank1, Txnrd2, Hagh, Cyp2e1, Timd2
